# BRD-K61033289_15-Deoxy-?12,14-prostaglandin J2_SKMEL1_6.0_h_10.0_um

Organism: Homo sapiens
Source: Harmonizome dataset LINCS L1000 CMAP Signatures of Differentially Expressed Genes for Small Molecules
Set type: small molecule perturbation
Association: gene-small molecule associations by differential expression of gene following small molecule perturbation
Measurement: gene expression by L1000 assay

Increased expression (52):
1060P11.3 ABHD4 ALOX15B ANPEP ARG2 BAG3 BPIFA1 CEP57 COL2A1 COPS7A CTSZ DCN DENND1B DHCR24 DHRS2 DHRS7 DNAJB1 FHOD3 FOLR1 FYB1 GARRE1 GPRC5A HMOX1 HSPA1A HSPA6
HSPD1 HSPH1 IL1R2 KLK11 LYZ ME1 MEIS2 MLLT11 NIBAN1 NKX3-1 NQO1 PENK PPBP PPP1R3C PRKCA PRKCI PTPRE RAB29 S100A10 SCNN1A SERPINB3 SERPINH1 SMCO4 TGFBI TPD52L1
TXNRD1 XPNPEP1

Decreased expression (53):
MARCKS, EDNRB, MAB21L2, CLIC4, HOMER3, ADH5, GREM1, DUSP10, GUCY1B1, ACKR3, ENPP2, CTSG, CALD1, SERPINE2, GYPC, ACTB, PBX1, MSX1, CDK5R1, SOX4, NTS, RCAN2, IDO1, PLCB4, STOM,
GPM6A, ENO1, ADIRF, PLCB3, SPON1, SLC75A1, CRIP2, CALML5, AREG, TNC, TCIM, F2R, CD24, CDC20, MAP7, HOPX, EREG, KMO, CXADR, MMD, BCL11A, LMO2, CD59, CP, SELENOP,
VPS72, PODXL, PCK1
